CPC007 HCC515 6H-ncgc00188535-01-10.0
Homo sapiens, Enrichr library LINCS L1000 Chem Pert

Set type: genes differentially expressed after treatment with a drug or compound
Resource: https://clue.io/

Up-regulated or higher (91):
AAGAB, AAK1, ABR, ACAA2, ADD3, AGO2, ALDOB, AQP1, ARHGAP33, ARHGAP35, ARID1A, ARID5B, ATP1A1, ATP2B2, ATP2B3, AURKA, BATF, BCLAF1, BSPRY, C11orf71, CACNA1A, CCDC59, CCL25, CD44, CDK10,
CEP104, CETN1, COPZ1, CORO1A, CSN1S1, CSN2, DEFB1, DICER1, DSG2, ECEL1, EDA, EN1, ESR1, FAT1, FBXL12, FNBP1, FOSL2, FOXC2, FTSJ1, G6PC2, GOLGB1, GUCA1A, HCG4B, HEMK1, HIGD1B,
HIGD2A, HLF, HLTF, HNF4A, HNF4G, HSP90B1, HSPH1, IGHM, IL17RC, INVS, KAT8, KCNK5, LYRM1, MAP2K2, MAP2K4, MARS1, MEIS3P1, MELK, MTMR7, NABP1, NBR1, NCR3, NOS3, NR4A3, NREP,
NUDT7, PHGDH, PHKB, POLD4, POLE2, PRCP, PTK2B, REEP5, RFC2, RPA3, TADA3, TARBP1, THRA, TRPM3, UTP14A, ZNF586

Down-regulated or lower (50):
- APMAP (adipocyte plasma membrane associated protein)
- APOA1 (apolipoprotein A1)
- ATF4 (activating transcription factor 4)
- ATP5MG (ATP synthase membrane subunit g)
- ATXN7L1 (ataxin 7 like 1)
- CALM1 (calmodulin 1)
- CCNH (cyclin H)
- CCZ1 (CCZ1 vacuolar protein trafficking and biogenesis associated)
- CDC14B (cell division cycle 14B)
- CDC25B (cell division cycle 25B)
- CEBPE (CCAAT enhancer binding protein epsilon)
- CEND1 (cell cycle exit and neuronal differentiation 1)
- CEP135 (centrosomal protein 135)
- CHKA (choline kinase alpha)
- CHRNA5 (cholinergic receptor nicotinic alpha 5 subunit)
- CHRNA6 (cholinergic receptor nicotinic alpha 6 subunit)
- CLEC11A (C-type lectin domain containing 11A)
- CNTNAP1 (contactin associated protein 1)
- COMT (catechol-O-methyltransferase)
- COQ8A (coenzyme Q8A)
- CPA2 (carboxypeptidase A2)
- CST6 (cystatin E/M)
- CTNNA1 (catenin alpha 1)
- CUL9 (cullin 9)
- CYP2A7 (cytochrome P450 family 2 subfamily A member 7)
- CYP2E1 (cytochrome P450 family 2 subfamily E member 1)
- DCAF6 (DDB1 and CUL4 associated factor 6)
- DDX47 (DEAD-box helicase 47)
- DFFB (DNA fragmentation factor subunit beta)
- DPP3 (dipeptidyl peptidase 3)
- DVL2 (dishevelled segment polarity protein 2)
- EGFR (epidermal growth factor receptor)
- EIF3M (eukaryotic translation initiation factor 3 subunit M)
- ENPP1 (ectonucleotide pyrophosphatase/phosphodiesterase 1)
- EPS8L2 (EPS8 signaling adaptor L2)
- FAM222B (family with sequence similarity 222 member B)
- GDI2 (GDP dissociation inhibitor 2)
- HLA-DRA (major histocompatibility complex, class II, DR alpha)
- IDH2 (isocitrate dehydrogenase (NADP(+)) 2)
- IL13RA1 (interleukin 13 receptor subunit alpha 1)
- KIF5C (kinesin family member 5C)
- LDHC (lactate dehydrogenase C)
- LMF2 (lipase maturation factor 2)
- MLLT11 (MLLT11 transcription factor 7 cofactor)
- PUF60 (poly(U) binding splicing factor 60)
- SLC25A46 (solute carrier family 25 member 46)
- STK10 (serine/threonine kinase 10)
- TLE6 (TLE family member 6, subcortical maternal complex member)
- TMEM230 (transmembrane protein 230)
- WIPF2 (WAS/WASL interacting protein family member 2)
